Organism: Homo sapiens
Source: Harmonizome dataset LINCS L1000 CMAP Signatures of Differentially Expressed Genes for Small Molecules
Set type: small molecule perturbation
Association: gene-small molecule associations by differential expression of gene following small molecule perturbation
Measurement: gene expression by L1000 assay

Increased expression (23):
TMT1A, CXADR, SESN1, EIF5A, ZMAT3, MME, EHD3, TRIM22, GADD45A, TP53I3, LXN, RPS27L, CDKN1A, EGFR, TNIP1, TNFRSF10B, RETREG1, FDXR, CYFIP2, DDB2, SLC1A1, CLU, KCNMA1

Decreased expression (9):
1060P11.3, COL6A2, GALNT3, GZMB, HOPX, LYN, MEIS1, SERPINE2, TPM4

Gene list: BRD-K36740062_GSK-1070916_A549_24_h_0.04_um
